# SYK KD HUMAN GSE16200 SAMPLE 468

Organism: Homo sapiens
Source: KEA3, kinase perturbations GEO library
Content: genes that change after a single kinase is perturbed (GEO study)

Genes (235):
ABCA12, ABCA5, ACOX3, ACSF2, ACTR3B, ACYP2, AKTIP, ALDH1A3, ALDH3B2, AMOTL2, ANKRD46, AOC1, AP1M2, ARID5B, ARL5A, ATP6V1G1, AUH, B3GNT2, B4GALT5, BAG1, BBLN, BBOX1, BCAS2, BCL6, BHLHE41,
BIRC3, BLNK, BMP2, BTBD3, C2CD2, C3, C6orf120, CA2, CAMK2G, CAMK2N1, CASP4, CCDC69, CCND1, CCNL2, CD14, CD24, CD36, CDR2L, CFI, CHCHD7, CITED2, CKMT1A, CLDN4, CLDN7, CLEC7A,
CLIC3, CLMN, COQ10B, CORO1A, CTSD, CYP4B1, DDAH1, DNAJA2, DNAJB14, DNAJC12, DPP3, DSG3, DUSP10, DUSP4, EFNA1, EGR3, ELF3, ENTPD4, EPB41L4A, EPHA2, F3, FBXW11, FERMT2, FOS, FOXA1,
FXYD3, GBP1, GBP2, GDPD3, GLUL, GPNMB, GPR137B, GPRC5A, GRINA, GSE1, H1-2, H2AC18, H2AC25, H2AC6, H2BC12, H2BC12L, H2BC21, H2BC4, H2BC5, H2BC6, HACD2, HCAR3, HERC6, HOXA1, HOXA5,
HOXA9, HPS5, HPSE, ID2, IFI27, IFI44L, IFI6, IFIT5, IFITM2, INPP4B, IRF1, ISG15, ITGB2, KIAA0513, KIF13B, KIF1B, KLK7, KRT10, KRT15, KRT23, LCN2, LIN7B, LXN, MAP2K4, MAPK6,
MATCAP2, METRN, MFSD6, MMP7, MOAP1, MOSPD1, MREG, MRPS17, MRS2, MSRB1, MUC1, NAGK, NARS2, NCOA3, NEBL, NECAB3, NEDD9, NEK7, NKAPD1, NME5, NMNAT2, NT5C2, NUP58, OAS1, OLFML3,
OR7E14P, P4HTM, PADI2, PCDHA1, PCYOX1L, PITPNA, PLAAT4, PLAC8, PLAUR, PLK2, POGLUT1, PPIP5K2, PPL, PPP3CB, PRR15L, PSCA, PSD3, PSMB10, PTK2, PTPN13, PUDP, RAB11FIP1, RAB25, RABGGTB, RARRES1,
RIPK4, RIT1, RNF39, RNF44, RTP4, S100A7, S100A9, S100P, SAA2, SAA4, SAMD9, SCEL, SEC61A2, SELENOP, SERPINB1, SESN1, SGPP1, SH3YL1, SIRT7, SLC16A4, SLC16A5, SLC29A3, SLC35D2, SLC67A1, SLC6A14,
SOWAHC, SPINT1, SPRING1, SPRR1A, SPRR1B, SPRR2B, SPTSSA, ST6GALNAC5, STK39, STX12, SULT1B1, SULT1E1, SULT2B1, SYK, TACC2, TIGAR, TM7SF2, TMEM126B, TMEM33, TNFSF10, TNS3, TRIB1, TRIM22, TRIM31, TTC9,
TUSC2, UBE2H, UGCG, UNC93B1, USP46, UTP3, VTI1B, WNT4, ZMAT3, ZNF750
